Compound: gibberellic acid
Species: Homo sapiens
Database: DSigDB
Evidence: expression signature from Connectivity Map microarrays

Down in PC3 cells (2):
- VDAC3 (voltage dependent anion channel 3)
- TWF1 (twinfilin actin binding protein 1)
